NU7441
Homo sapiens, Harmonizome dataset DeepCoverMOA Drug Mechanisms of Action

Link: https://pubchem.ncbi.nlm.nih.gov/compound/11327430
Set type: drug perturbation
Association: gene-small molecule associations by differential expression of gene following small molecule perturbation
Measurement: protein expression by mass spectrometry

High expression (99):
DHRS2, NBR1, TMEM59, HIPK1, MYH16, LAPTM4A, VGF, MAP1LC3B2, ITM2B, MT2A, SQSTM1, ITM2C, FDFT1, TAX1BP1, NDFIP1, NCOA4, PDCD4, MYH7B, BAIAP3, MFGE8, GINM1, F5, PCMTD1, APLP2, ZG16B,
MT1X, IRF9, SLFN5, TSPAN3, HS6ST1, MSRB2, MAP2, CALCOCO1, GABARAPL2, NDFIP2, TM7SF2, TPPP, ZER1, GRN, H1-0, RTN2, RNF130, KDELR1, IFNGR1, TPRG1L, ATG2A, DAAM1, IRS2, LRP10, H1-10,
TMT1A, GABARAPL1, IL13RA1, ZSWIM8, PLD3, H6PD, ZNF397, LSS, FZD2, RETREG1, ZFYVE1, FBXL20, OPTN, CALCOCO2, GLG1, PBXIP1, FYN, DENND3, KCTD21, PCMTD2, ADCK5, RB1CC1, APP, MAN1A1, ALDH3B1,
P2RX4, TRIM2, TTYH3, L1CAM, SERPINI1, AHNAK2, TGFBR1, NEBL, CYP2U1, MT1E, TBC1D17, TNFRSF1A, AAMDC, TTC3, PTPRS, MLLT3, C7, FGF19, GLCE, ATP6V0A1, LRP11, TBC1D16, TST, F2R

Low expression (100):
ZNF296, LRFN1, AEN, PROCR, TRIB3, COA4, DDIT4, STC2, PLK2, ZBED2, TACSTD2, TRIB1, TFR2, ERRFI1, TNS4, VSIR, SYTL3, MAGEF1, KITLG, FOXM1, C5orf34, TROAP, PLD6, CPA4, ANKRD39,
EREG, WNT10B, KLF5, SESN2, GJB3, ARHGAP8, EIF1AD, CCDC91, DESI1, METTL6, ZRANB1, TFRC, PABPC1, CDC6, TRMT112, GALNT5, ESCO2, C12orf57, ANO1, SGO1, AMD1, ODC1, MYH15, TRIM15, MCM10,
CDC123, LRP8, NUFIP1, DUSP5, ZNHIT3, PDSS1, NKIRAS1, ZBTB24, CFAP97, SEZ6L2, NAV3, PROM1, SASS6, PVR, AEBP2, SOCS6, RCHY1, DES, EEF2KMT, SIRPA, IPPK, KLF16, CDCA7, TLE5, TPX2,
GPAT2, ZUP1, MCPH1, PLCL2, PRELID1, F3, CUEDC2, NR1D2, TRIM14, PODXL, KRTCAP3, DONSON, TENT5A, MAGEA2, YRDC, UBE2C, EPHA2, HSBP1, WDR76, RTN4RL2, CDCA5, MYC, ITGA5, LARP4, KIF18B
